Organism: Homo sapiens
Source: Harmonizome dataset CMAP Signatures of Differentially Expressed Genes for Small Molecules
Set type: small molecule perturbation
Association: gene-small molecule associations by differential expression of gene following small molecule perturbation
Measurement: gene expression by microarray

Increased expression (100):
- APOL6 (apolipoprotein L6)
- ATG13 (autophagy related 13)
- ATG4B (autophagy related 4B cysteine peptidase)
- BMAL2 (basic helix-loop-helix ARNT like 2)
- CAMK2G (calcium/calmodulin dependent protein kinase II gamma)
- CCNT1 (cyclin T1)
- CDK17 (cyclin dependent kinase 17)
- CDK19 (cyclin dependent kinase 19)
- CDK5 (cyclin dependent kinase 5)
- CLEC7A (C-type lectin domain containing 7A)
- CTH (cystathionine gamma-lyase)
- CUL5 (cullin 5)
- CYLD (CYLD lysine 63 deubiquitinase)
- CYTH1 (cytohesin 1)
- DCAF15 (DDB1 and CUL4 associated factor 15)
- DDX31 (DEAD-box helicase 31)
- DIDO1 (death inducer-obliterator 1)
- DIMT1 (DIM1 rRNA methyltransferase and ribosome maturation factor)
- DOK3 (docking protein 3)
- DUSP6 (dual specificity phosphatase 6)
- ELK1 (ETS transcription factor ELK1)
- ENTPD6 (ectonucleoside triphosphate diphosphohydrolase 6)
- FAM149B1 (family with sequence similarity 149 member B1)
- FAM86B1 (family with sequence similarity 86 member B1 (gene/pseudogene))
- FBXL4 (F-box and leucine rich repeat protein 4)
- FBXO21 (F-box protein 21)
- FCHO1 (FCH and mu domain containing endocytic adaptor 1)
- FGL1 (fibrinogen like 1)
- FLII (FLII actin remodeling protein)
- GALR3 (galanin receptor 3)
- GIMAP5 (GTPase, IMAP family member 5)
- GNB5 (G protein subunit beta 5)
- GOSR1 (golgi SNAP receptor complex member 1)
- GRK5 (G protein-coupled receptor kinase 5)
- HMGA2 (high mobility group AT-hook 2)
- HMOX2 (heme oxygenase 2)
- IQSEC1 (IQ motif and Sec7 domain ArfGEF 1)
- IVD (isovaleryl-CoA dehydrogenase)
- KIFAP3 (kinesin associated protein 3)
- KIFC1 (kinesin family member C1)
- LMAN2L (lectin, mannose binding 2 like)
- LRCH1 (leucine rich repeats and calponin homology domain containing 1)
- MAP4 (microtubule associated protein 4)
- MCM3AP (minichromosome maintenance complex component 3 associated protein)
- MISP (mitotic spindle positioning)
- MMP19 (matrix metallopeptidase 19)
- MPZL1 (myelin protein zero like 1)
- MSH3 (mutS homolog 3)
- MTMR3 (myotubularin related protein 3)
- MYL10 (myosin light chain 10)
- NADK (NAD kinase)
- NEU1 (neuraminidase 1)
- NIPBL (NIPBL cohesin loading factor)
- OVGP1 (oviductal glycoprotein 1)
- PARG (poly(ADP-ribose) glycohydrolase)
- PCTP (phosphatidylcholine transfer protein)
- PDSS2 (decaprenyl diphosphate synthase subunit 2)
- PIM2 (Pim-2 proto-oncogene, serine/threonine kinase)
- PKNOX2 (PBX/knotted 1 homeobox 2)
- PPP1R10 (protein phosphatase 1 regulatory subunit 10)
- PPP1R15A (protein phosphatase 1 regulatory subunit 15A)
- PRPF6 (pre-mRNA processing factor 6)
- PRRC1 (proline rich coiled-coil 1)
- RABL6 (RAB, member RAS oncogene family like 6)
- RIPK1 (receptor interacting serine/threonine kinase 1)
- RTEL1 (regulator of telomere elongation helicase 1)
- SAG (S-antigen visual arrestin)
- SEC23IP (SEC23 interacting protein)
- SERINC5 (serine incorporator 5)
- SGSM3 (small G protein signaling modulator 3)
- SH2D3C (SH2 domain containing 3C)
- SLC27A5 (solute carrier family 27 member 5)
- SLC67A1-AS (SLC67A1 antisense RNA)
- SLITRK5 (SLIT and NTRK like family member 5)
- SOD2 (superoxide dismutase 2)
- SSR3 (signal sequence receptor subunit 3)
- ST14 (ST14 transmembrane serine protease matriptase)
- STUM (stum, mechanosensory transduction mediator homolog)
- TINF2 (TERF1 interacting nuclear factor 2)
- TM2D1 (TM2 domain containing 1)
- TM7SF2 (transmembrane 7 superfamily member 2)
- TMEM127 (transmembrane protein 127)
- TNFSF9 (TNF superfamily member 9)
- TRAF3IP2 (TRAF3 interacting protein 2)
- TRAF6 (TNF receptor associated factor 6)
- TRAIP (TRAF interacting protein)
- TRMT61A (tRNA methyltransferase 61A)
- TTC31 (tetratricopeptide repeat domain 31)
- TXNIP (thioredoxin interacting protein)
- UBE2L3 (ubiquitin conjugating enzyme E2 L3)
- VPS13D (vacuolar protein sorting 13 homolog D)
- VPS33B (VPS33B late endosome and lysosome associated)
- WDR48 (WD repeat domain 48)
- WDTC1 (WD and tetratricopeptide repeats 1)
- WWP2 (WW domain containing E3 ubiquitin protein ligase 2)
- YJU2 (YJU2 splicing factor homolog)
- ZBTB22 (zinc finger and BTB domain containing 22)
- ZNF185 (zinc finger protein 185 with LIM domain)
- ZNF609 (zinc finger protein 609)
- ZSWIM8 (zinc finger SWIM-type containing 8)

Decreased expression (99):
- UBE2NL (ubiquitin conjugating enzyme E2 N like (gene/pseudogene))
- RPRD2 (regulation of nuclear pre-mRNA domain containing 2)
- XRCC2 (X-ray repair cross complementing 2)
- PTPRCAP (protein tyrosine phosphatase receptor type C associated protein)
- PHF21A (PHD finger protein 21A)
- LSP1 (lymphocyte specific protein 1)
- BAP1 (BRCA1 associated deubiquitinase 1)
- ACTR8 (actin related protein 8)
- TJP2 (tight junction protein 2)
- TACC3 (transforming acidic coiled-coil containing protein 3)
- ASB13 (ankyrin repeat and SOCS box containing 13)
- RBMS3 (RNA binding motif single stranded interacting protein 3)
- CD248 (CD248 molecule)
- STAU2 (staufen double-stranded RNA binding protein 2)
- GPKOW (G-patch domain and KOW motifs)
- TMEM177 (transmembrane protein 177)
- ABT1 (activator of basal transcription 1)
- EIF2AK2 (eukaryotic translation initiation factor 2 alpha kinase 2)
- PPRC1 (PPARG related coactivator 1)
- GSTCD (glutathione S-transferase C-terminal domain containing)
- SLC35C1 (solute carrier family 35 member C1)
- AMT (aminomethyltransferase)
- DIP2A (DIP2 acetate--CoA ligase A)
- CHUK (component of inhibitor of nuclear factor kappa B kinase complex)
- MAGOHB (mago homolog B, exon junction complex subunit)
- L2HGDH (L-2-hydroxyglutarate dehydrogenase)
- CTAGE9 (CTAGE family member 9)
- STK26 (serine/threonine kinase 26)
- CD82 (CD82 molecule)
- DNAJA4 (DnaJ heat shock protein family (Hsp40) member A4)
- ARPC1A (actin related protein 2/3 complex subunit 1A)
- SLC25A10 (solute carrier family 25 member 10)
- PODNL1 (podocan like 1)
- WDR19 (WD repeat domain 19)
- RRP1 (ribosomal RNA processing 1)
- KCTD15 (potassium channel tetramerization domain containing 15)
- MFSD12 (major facilitator superfamily domain containing 12)
- G6PD (glucose-6-phosphate dehydrogenase)
- PLOD1 (procollagen-lysine,2-oxoglutarate 5-dioxygenase 1)
- OR1D2 (olfactory receptor family 1 subfamily D member 2)
- POTEKP (POTE ankyrin domain family member K, pseudogene)
- TEFM (transcription elongation factor, mitochondrial)
- FAAP24 (FA core complex associated protein 24)
- CLASP1 (cytoplasmic linker associated protein 1)
- STRA13
- RAB11FIP5 (RAB11 family interacting protein 5)
- FUBP3 (far upstream element binding protein 3)
- MAPK12 (mitogen-activated protein kinase 12)
- INO80D (INO80 complex subunit D)
- ANKRA2 (ankyrin repeat family A member 2)
- TCTN2 (tectonic family member 2)
- ERF (ETS2 repressor factor)
- ICE2 (interactor of little elongation complex ELL subunit 2)
- CASZ1 (castor zinc finger 1)
- NOD1 (nucleotide binding oligomerization domain containing 1)
- HIKESHI (heat shock protein nuclear import factor hikeshi)
- ABHD3 (abhydrolase domain containing 3, phospholipase)
- CD2AP (CD2 associated protein)
- IARS2 (isoleucyl-tRNA synthetase 2, mitochondrial)
- HSPBP1 (HSPA (Hsp70) binding protein 1)
- SUPV3L1 (Suv3 like RNA helicase)
- DRD5 (dopamine receptor D5)
- GSTA4 (glutathione S-transferase alpha 4)
- CCL2 (C-C motif chemokine ligand 2)
- MAPKBP1 (mitogen-activated protein kinase binding protein 1)
- CRY1 (cryptochrome circadian regulator 1)
- STAG3L1 (STAG3 cohesin complex component like 1 (pseudogene))
- NXF3 (nuclear RNA export factor 3)
- SH2B3 (SH2B adaptor protein 3)
- NHLRC2 (NHL repeat containing 2)
- CST3 (cystatin C)
- NR1D2 (nuclear receptor subfamily 1 group D member 2)
- RPL23AP32 (ribosomal protein L23a pseudogene 32)
- SLC50A1 (solute carrier family 50 member 1)
- MLYCD (malonyl-CoA decarboxylase)
- MMACHC (metabolism of cobalamin associated C)
- GCC1 (GRIP and coiled-coil domain containing 1)
- NOTCH1 (notch receptor 1)
- MAFB (MAF bZIP transcription factor B)
- RGL1 (ral guanine nucleotide dissociation stimulator like 1)
- ARB2A (ARB2 cotranscriptional regulator A)
- DEF8 (differentially expressed in FDCP 8 homolog)
- SYT13 (synaptotagmin 13)
- MITF (melanocyte inducing transcription factor)
- PFKFB3 (6-phosphofructo-2-kinase/fructose-2,6-biphosphatase 3)
- CLTCL1 (clathrin heavy chain like 1)
- CIRSR (corepressor of RBPJ and splicing regulator)
- ASB6 (ankyrin repeat and SOCS box containing 6)
- GBF1 (golgi brefeldin A resistant guanine nucleotide exchange factor 1)
- CHORDC1 (cysteine and histidine rich domain containing 1)
- NIP7 (nucleolar pre-rRNA processing protein NIP7)
- INF2 (inverted formin 2)
- ZNRD2 (zinc ribbon domain containing 2)
- ELMO1 (engulfment and cell motility 1)
- XDH (xanthine dehydrogenase)
- SNX15 (sorting nexin 15)
- SDHAF3 (succinate dehydrogenase complex assembly factor 3)
- SETD1B (SET domain containing 1B, histone lysine methyltransferase)
- JUNB (JunB proto-oncogene, AP-1 transcription factor subunit)

Gene list: fluphenazine-1577
